# Valdecoxib-404 mg/kg in CMC-Rat-Heart-5d

Organism: Rattus norvegicus
Source: Enrichr library DrugMatrix
Set type: genes differentially expressed in rat or human cells and tissues after a compound
Resource: https://ntp.niehs.nih.gov/drugmatrix/

Up-regulated or higher (303):
Abcc1, Abcf2, Acat1, Acsl1, Actn2, Adprhl1, Aifm1, Aldh6a1, Amfr, Anapc11, Anapc5, Ankmy2, Anp32a, Apoe, Apoo, Arl2bp, Arl8b, Armc10, Atp2b1, Atp5f1a, Atp5f1c, Atp5mc1, Atp6v1f, Bag3, Bfar,
Bhlhe41, Brd2, Bud31, Camk2g, Cavin1, Ccl6, Ccnd2, Ccng1, Ccnt2, Cct2, Cd1d1, Cd36, Cd63, Cdc42, Cdc50a, Cdh13, Cdk19, Cdv3l1, Cipc, Cisd1, Cisd2, Ckm, Clic2, Clu, Cnot8,
Coa5, Commd8, Copz1, Cox17, Cpd, Cpne3, Creg1, Csde1, Cstb, Ctnnal1, Cul3, Cul5, Cxxc5, Cycs, Cyp51, Dcn, Ddx24, Ddx6, Desi2, Dexi, Dram2, Dusp7, Dync1li2, Echs1, Eef1b2,
Eef1g, Ehd4, Eif3a, Eif3g, Eif5b-ps1, Eml2, Esd, Etfb, Fads3, Fam162a, Fh, Fhl2, Fitm2, Fmc1, Galnt2, Gbe1, Gda, Glul, Gnao1, Gnb1, Gpc1, Gpcpd1, Gtf2h5, Hbs1l, Herpud1,
HIAT1, Hibadh, Hikeshi, Hip1, Hmgn1, Hprt1, Hspa4, Hspb6, Hspb7, Hypk, Idh3g, Inha, Ints13, Irf2bpl, Isg20l1, Itgb1, Itgb1bp2, Itm2c, Kansl2, Klf15, Klf4, Klf6, Klf9, Kmt5a, Kmt5c,
Lamp1, Lamp2, Lamtor2, Ldb3, Ldhb, Lman1, Lmod2, LOC685548, LOC690109, Ltbp4, Luc7l2, Lyz2, Magt1, Map3k12, Mapk8ip1, Mgp, Mif, Mrfap1, Mrpl16, Mrpl18, Mrpl41, Mrpl43, Mrpl45, Mrps12, Mrps18b,
Mrps28, Mrps35, Msi2, Mtdh, Mxd4, Myadml2, Mybpc3, Myl3, Mylk3, Nap1l4, Napa, Ndufa3, Ndufa5, Ndufb11, Ndufb5, Ndufb7, Ndufs2, Nfe2l2, Nfib, Nit1, Npm1, Nr0b2, Nr1d2, Nudt4, Optn,
Oxr1, Pacc1, Paics, Palm2akap2, Park7, Pcbp1, Pccb, Pcmtd1, Pcmtd2, Pde4dip, Pdia3, Pdk2, Pdlim5, Pdp1, Penk, Pgap6, Phospho1, Pik3ip1, Pkig, Pln, Plpp3, Pmpca, Pmvk, Pnpla2, Pofut2,
Ppp1r18, Ppp2cb, Ppp3ca, Prpf19, Psenen, Psma1, Psma2, Psma4, Psmd4, Psmd6, Ptpn11, Pts, Puf60, Pxmp2, Pxmp4, Qki, Rab12, Rai14, Rarres2, Rasa1, Rbbp7, Rbm25l1, Rbm3, Rhoa, Rims1,
Rnasek, Rnf10, Rock2, Rpl12, Rpl23, Rpl29, Rpl32, Rpl39, Rpl6, Rpp14, Rps20, Rps8, Rpsa, Rraga, RT1-Da, RT1-DMb, S100a9, Sdhb, Sertad2, Sesn1, Sfr1, Sgcb, Slc25a20, Slc25a4, Slc7a9,
Sln, Sod1, Spop, Srrm2, Stat3, Stx7, Suclg1, Dst, Sumo3, Swi5, Sypl1, Tcea3, Tceal9, Tcf4, Tcp11l2, Thada, Timm8a1, Timp2, Tmcc2, Tmed10, Tmem147, Tmem256, Tmod1, Tnni3, Tor1aip1,
Trim63, Trim72, Tsc22d4, Tspan3, Txlnb, Txn1, Uba3, Ube2b, Ube2g1, Ubl3, Ugp2, Uqcc2, Uqcrh, Usp2, Usp28, Vamp5, Vdac2, Vim, Vps25, Vwf, Wbp2, Wdr83os, Ybx1, Ybx3, Yme1l1,
Ypel3, Zbtb7a, Zfand6

Down-regulated or lower (297):
Poglut3, Anxa5, Ppp1cc, Calm2, Faap24, Cdkn1a, Maged2, Plxnd1, Atp5mc3, Ndrg4, Tnfsf12, Chst10, Hnrnpm, Igfbp5, Cpt1b, Grpel1, Clybl, Prkra, Rps11, Popdc2, Tln1, C1h19orf81, Dsp, Agl, Dnpep,
Bckdhb, Araf, Selenof, Htra3, Shank3, Isca1, Brox, Smpd1, Pacsin2, Pabir1, Churc1, Flna, Crat, Ldhal1, Sh3bgr, Psmb7, Smim7, Mpc1, Tfrc, Dhrs7c, Rab11a, Kmt2b, Hrc, Sltm, Pkdcc,
Anxa1, Cs, Zfp36l1, Vps51, Glod5, Fkbp1a, Il2rg, Eln, Myh9, Tnfrsf12a, Ttc19, Txnip, Pklr, Sptbn1, Hadh, Nnt, Macrod1, Baiap2, Plat, Dffa, Hspa5, Man1c1, Arid2, Dennd5a, Kat2b,
Tnks2, Obscn, Ntmt1, Dhrs11, Sert1, Stx17, Arhgap21, Bmal1, Arap1, Selenow, Mrpl28, Trak2, Trappc2l, Dot1l, Akr1b1, Pdk1, Slc48a1, Mrps33, Acta1, Doc2g, Slain2, Ldha, Snx3, Ppfibp1, Rrad,
Slc38a2, Snrnp27, Schip1, Prdx1, Slc16a1, Nlgn2, Hrg, Rbpms, Copa, Cfl1, Fos, G0s2, Ndufb10, Fam111a, Map4k3, Ppp1cb, Cav1, Inhbe, Bola3, Ndufb8, Naxe, Kdelr2, Marchf6, Myh11, Hk1,
P4hb, Pdlim3, Spink8, Alpk3, Dennd2b, Slc4a3, Hipk1, Mcrip2, Rhog, Abra, Alkbh3, Tuba1b, Ubr4, Alas1, Spag9, Atp5f1d, Itga7, Dmac1, Rab3a, Npc2, Ywhah, Casq1, Rack1, Rmi1, Tmed2,
Cops4, Fabp4, Tfam, Guk1, Pdlim1, Pkp2, Tacr1, Mmp15, Atp5mc2, Hmga2, Tspan12, Pecam1, Babam2, Dab2ip, Ccdc141, Mavs, Enc1, Hcfc1r1, Hhatl, Ppp1r3c, Iqsec2, Kank1, Timm10, Slc25a3, Hspa8,
Capn15, Col6a3, Rab11fip5, Ola1, Sparcl1, Hspb8, Col4a1, Mlip, Pgk1, Gsta2, Wdr13, Kgd4, Lmcd1, Tppp3, Pla2g5, Dlc1, Lzts2, G3bp2, Lage3, Tmem82, Atp5pb, Nrep, Mast4, Armcx3, Vegfa,
Psme1, Vegfb, Pmp22, Plec, Hspe1, Lamb2, Prdx2, Ppif, Strip1, Rps15, Dlat, Cox7b, Inpp5a, Ptpa, Dnajc15, Hadhb, Fth1, Map4k2, Mrps5, Ankrd9, Casq2, Mlycd, Tmem14c, Btg2, Sorbs1,
Urod, Mtus1, Col5a3, LOC120101643, Rps19, Akr1a1, Acaa2, Urgcp, Gja1, Klc4, Use1, Ccn2, Tarbp2, Pcsk6, Acadm, Xirp1, Cox8b, Atp5po, Slc12a7, Pan3, Mrpl15, Rpl10, Smad5, Sdcbp, Retsat,
Srsf11, Clk4, Chkb, Tgm2, Strn4, C1qbp, Sulf2, Tsc22d1, Coq3, Rnpep, Cox5a, Eef2, Pgam1, Acads, Ehd2, Tagln2, Mrps24, Hacd1, Clpx, Kcnt1, Miga2, Cpt2, Sparc, Ctbp1, Cryab,
Ibsp, Agrn, Mgat3, Zfp410, Tle5, Rbm39, Prph, Selenop, Tmem222, Sorbs2, Myadm, Fbxw5, Rps6, Gpx3, Mrps23, Sugp2, Zeb1, Phpt1, Csrp3, Akt1, Atf3, Col4a5
